# CPC014 A549 6H-hy-11004-10.0

Organism: Homo sapiens
Source: Enrichr library LINCS L1000 Chem Pert
Set type: genes differentially expressed after treatment with a drug or compound
Resource: https://clue.io/

Up-regulated or higher (71):
- HDC (histidine decarboxylase)
- XPNPEP2 (X-prolyl aminopeptidase 2)
- CRYZ (crystallin zeta)
- HAB1
- ITGA2 (integrin subunit alpha 2)
- COPS8 (COP9 signalosome subunit 8)
- PSG3 (pregnancy specific beta-1-glycoprotein 3)
- ATP6V0A2 (ATPase H+ transporting V0 subunit a2)
- ETV2 (ETS variant transcription factor 2)
- DNTTIP2 (deoxynucleotidyltransferase terminal interacting protein 2)
- HIC2 (HIC ZBTB transcriptional repressor 2)
- IFI44L (interferon induced protein 44 like)
- MEIS3P1 (Meis homeobox 3 pseudogene 1)
- HS2ST1 (heparan sulfate 2-O-sulfotransferase 1)
- PRAMEF11 (PRAME family member 11)
- LHX1 (LIM homeobox 1)
- NPHS1 (NPHS1 adhesion molecule, nephrin)
- MAPKBP1 (mitogen-activated protein kinase binding protein 1)
- REX1BD (required for excision 1-B domain containing)
- MCOLN1 (mucolipin TRP cation channel 1)
- CDH8 (cadherin 8)
- CD3E (CD3 epsilon subunit of T-cell receptor complex)
- ZNF783 (zinc finger protein 783)
- ZNF862 (zinc finger protein 862)
- ERG28 (ergosterol biosynthesis 28 homolog)
- GET3 (guided entry of tail-anchored proteins factor 3, ATPase)
- ADCY9 (adenylate cyclase 9)
- PCK2 (phosphoenolpyruvate carboxykinase 2, mitochondrial)
- ZNF821 (zinc finger protein 821)
- BHMT2 (betaine--homocysteine S-methyltransferase 2)
- CAP2 (cyclase associated actin cytoskeleton regulatory protein 2)
- CLCNKB (chloride voltage-gated channel Kb)
- DTX2 (deltex E3 ubiquitin ligase 2)
- ZNHIT6 (zinc finger HIT-type containing 6)
- EIF4B (eukaryotic translation initiation factor 4B)
- AAK1 (AP2 associated kinase 1)
- FSD1 (fibronectin type III and SPRY domain containing 1)
- CCDC91 (coiled-coil domain containing 91)
- BIRC2 (baculoviral IAP repeat containing 2)
- ABI2 (abl interactor 2)
- RTN3 (reticulon 3)
- TOR1AIP1 (torsin 1A interacting protein 1)
- GAR1 (GAR1 ribonucleoprotein)
- GART (phosphoribosylglycinamide formyltransferase, phosphoribosylglycinamide synthetase, phosphoribosylaminoimidazole synthetase)
- KBTBD11 (kelch repeat and BTB domain containing 11)
- TRPM3 (transient receptor potential cation channel subfamily M member 3)
- GJD2 (gap junction protein delta 2)
- MAP2K2 (mitogen-activated protein kinase kinase 2)
- MTMR7 (myotubularin related protein 7)
- INO80B (INO80 complex subunit B)
- GPER1 (G protein-coupled estrogen receptor 1)
- FAM182B (family with sequence similarity 182 member B)
- AP3B1 (adaptor related protein complex 3 subunit beta 1)
- OSBPL7 (oxysterol binding protein like 7)
- PTK2B (protein tyrosine kinase 2 beta)
- MT1G (metallothionein 1G)
- WIPI1 (WD repeat domain, phosphoinositide interacting 1)
- ZNF83 (zinc finger protein 83)
- ETF1 (eukaryotic translation termination factor 1)
- ADA (adenosine deaminase)
- ZNF91 (zinc finger protein 91)
- NBR1 (NBR1 autophagy cargo receptor)
- NCR3 (natural cytotoxicity triggering receptor 3)
- ZNHIT2 (zinc finger HIT-type containing 2)
- CEP68 (centrosomal protein 68)
- NPHS2 (NPHS2 stomatin family member, podocin)
- AKR1C3 (aldo-keto reductase family 1 member C3)
- H1-10 (H1.10 linker histone)
- PPIB (peptidylprolyl isomerase B)
- TCTN3 (tectonic family member 3)
- ATG5 (autophagy related 5)

Down-regulated or lower (37):
TIMM9, CA4, EHD1, SPPL2B, LINC01565, AQP1, CLDN7, DMAC2, F2R, ALX3, ATP6V1E1, FAM149B1, CARMIL1, GPD2, PLXNA1, ACSBG1, HDAC6, SLC22A1, PYGO1, HAVCR1, XBP1, NQO2, SLC29A1, FAM153A, PLSCR2,
PTPRC, SH3BP5, AURKA, IL13RA1, CCR9, MCTP1, KCNJ12, FSCN3, AMACR, BHLHE40, HLA-DMA, FKBP4
